# Markers Of Septal Nuclei In Basal Forebrain PMID22996553

Organism: Homo sapiens
Source: Enrichr library HDSigDB Human 2021
Set type: gene signatures collected for Huntington's disease research
Resource: https://www.hdinhd.org/

Genes (51):
ADRA2B, ANGPT1, ANKRD34B, ANO1, ARHGAP15, CDCA7, CHRDL2, CLIC5, CMTM8, COL5A2, CTSH, DGKG, DNAH11, EGFL6, EGR4, FREM2, GFRA2, GPC3, GPR26, GRM8, HBG1, HBG2, HFM1, HPSE, HS3ST2,
KCNG1, KCNJ6, NAALAD2, NDST4, PARPBP, PLD5, PRDM12, PRDM16, PTPN3, SALL3, SCN5A, SLC24A4, SOSTDC1, SPOCD1, STPG2, TAFA1, TFPI2, TRMT9B, TRPC4, WFIKKN2, ZAR1L, ZIC1, ZIC2, ZIC3, ZIC4,
ZIC5

Study: PMID:22996553
